Set: Ergocalciferol-15 mg/kg in CMC-Rat-Heart-5d
Species: Rattus norvegicus
Database: Enrichr library DrugMatrix
Set type: genes differentially expressed in rat or human cells and tissues after a compound
Resource: https://ntp.niehs.nih.gov/drugmatrix/

Up-regulated or higher (279):
Abcb10, Abcc1, Abcc4, Abi1, Abra, Abtb2, Acadvl, Acat1, Acsl1, Adamts1, Add3, Adipor2, Adora3, Ahdc1, Aifm1, Akap4, Alas2, Alb, Anp32a, Aoc3, Apln, Arhgef12, Asic3, Asxl1, Atp2b1,
Atp5f1a, Atp5mc1, Avpr2, Baat, Bach1, Banf1, Bckdhb, Bmpr1a, Bmpr2, Cacna2d1, Camk2g, Capn15, Casq2, Cavin1, Cavin3, Cblb, Ccdc86, Ccnd2, Ccnt2, Cd47, Cdc42, Cdc50a, Cdh13, Cdk19, Chd7,
Chst10, Cipc, Cisd2, Clcn1, Cldnd1, Copz1, Coq9, Cox8b, Cpd, Cpne3, Creg1, Csde1, Cul3, Cul5, Cxxc5, Cyp26b1, Cyp51, Dapk1, Dcn, Ddx24, Ddx6, Desi2, Dusp2, Dusp7, Ebf1,
Ednrb, Ehd4, Eif3a, Eps8, Erg, Faap24, Fads3, Fitm2, Fkbp1a, Foxa3, Fyttd1, Galnt2, Gapvd1, Gatad2a, Gbe1, Gda, Ghdc, Gldc, Glod5, Glul, Gnao1, Gpatch8, Gpr21, Hacd2, Hal,
Hand1, Hddc2, Herpud1, Hip1, Hmga2, Homer2, Hrg, Hspa5, Igfbp5, Il6st, Inhbe, Ints13, Irf2bpl, Irf7, Isg20l1, Itga7, Itgb1bp2, Itm2c, Jmjd1c, Kcnk3, Klf4, Klf6, Klf7, Klf9, Kmt5a,
Kmt5c, Lamp2, Ldb3, Lman1, Lmod2, Loxl2, Lrp6, Macrod1, Maf, Mag, Magt1, Map3k12, Mau2, Med1, Mef2a, Mgat3, Mmp2, Mpp1, Mrfap1, Mrpl18, Mrpl43, Mrpl45, Mrps5, Msi2, Msl2,
Mtdh, Mterf4, Mtmr9, Mxd4, Myadml2, Mylk3, Myo9b, Ndufb11, Ndufb7, Nedd4, Nexn, Nf1, Nfib, Nlgn2, Nptxr, Nsa2, Nt5e, Oxr1, Paics, Palm2akap2, Papola, Papss1, Park7, Pcmtd2, Pcyt1a,
Pdk4, Pdlim5, Pdpk1, Pecr, Pgap2, Pgap6, Pgk1, Phlda1, Pkd2, Pld2, Plpp3, PMF31, Pola2, Popdc2, Ppargc1a, Ppp1r18, Ppp1r3c, Ppp3ca, Ppp4r3a, Prkaa2, Psma4, Psmd2, Psmd4, Pth2r, Pts,
Pum1, Pxmp4, Qki, Rab12, Rab8b, Rabl6, Rai14, Rapgef5, Rasa1, Rbm25l1, Rgs5, Rhoa, Rims1, Rnf10, Rnf166, Rock2, Rpp14, Rtn4, Rxrg, Sars1, Sc5d, Scn4a, Scn7a, Secisbp2l, Serpini2,
Sert1, Sertad2, Sgcb, Slc25a30, Slc25a4, Slc4a4, Slc6a18, Slc7a9, Sod2, Spop, Srgn, Srrm2, Stat3, Stt3b, Stx4, Suclg1, Dst, Tacr1, Tcf4, Tcp1, Thada, Timm23, Tmed7, Tmem147, Tmod3,
Tnf, Tnrc6a, Tob2, Top1, Tor1aip1, Trappc5, Trio, Tsc22d4, Tsn, Ttn, Txlnb, Txnip, Ube2b, Ube2g1, Ube2g2, Ube2r2, Usp2, Utp3, Vamp2, Vps51, Wbp1l, Wdfy1, Wdr37, Ybx1, Ybx3,
Yme1l1, Zbtb7a, Zdhhc20, Zeb1

Down-regulated or lower (321):
Acaa2, Acadl, Acadm, Acads, Acot13, Acox1, Acta1, Acta2, Actn2, Adamtsl4, Adprhl1, Afg3l2, Akr1a1, Akr1b1, Akt1, Akt2, Alas1, Ankrd10, Anxa5, Ap1s2, Arhgap21, Arl8b, Atp1b1, Atp5f1c, Atp5f1d,
Atp5mc2, Atp5mc3, Atp5pb, Atp5po, Babam2, Bag3, Bmal1, Bola3, Bri3, Btbd1, Btf3, Btg2, C1qbp, C20h6orf136, Calm2, Cav1, Ccdc80, Ccl6, Ccng1, Ccni, Cd63, Cd74, Cdkn1a, Chchd3, Churc1,
Cidea, Clpx, Cltc, Clu, Coa5, Col4a1, Col5a3, Col6a3, Copa, Copb2, Cops9, Coq10a, Coq3, Cox5a, Cox6a2, Cox7a2l, Cox7b, Cpt1b, Cpt2, Cr1l, Crat, Cryab, Cs, Csrp1, Csrp3,
Cstb, Ctbp1, Ctsf, Cycs, Decr1, Dennd2b, Dennd5a, Depp1, Dlc1, Dnaja2, Dpp7, Dsp, Dusp3, Dynll1, Ehd2, Eif4a1, Eln, Esd, Fabp4, Fam120a, Fblim1, Fermt2, Fhl1, Fhl2, Flna,
Fos, Fth1, Fundc1, G0s2, Gnb1, Gpc1, Gpihbp1, Gpx3, Gstp1, Guk1, Gypc, Habp4, Hacd1, Hadh, Hadhb, Hcfc1r1, Hfe, Hhatl, Hk1, Hmgn3, Hprt1, Hrc, Hsbp1, Hspa8, Hspb6,
Hspb7, Hspb8, Htra1, Htra3, Ibsp, Idh3g, Immt, Inpp5a, Kank1, Kdelr1, Kdelr2, Kgd4, Kiaa1191, Lamb2, Lamtor1, Ldha, Ldhal1, Ldhb, Lhfpl6, Lmcd1, LOC690109, Ltbp4, Luc7l2, Lypla1, Maf1,
Man1c1, Marchf6, Mavs, Mdh2, Mfge8, Mfn2, Micos10, Miga2, Mims1, Mlip, Mlycd, Mmp15, Mpc1, Mrpl17, Mrps14, Mrps23, Mrps24, Mrps33, Mrps35, Mrps7, Mrps9, Msrb1, Mybpc3, Myh11, Myh9,
Myl3, Nap1l4, Ndrg4, Ndufa10l1, Ndufa5, Ndufaf8, Ndufb10, Ndufb5, Ndufb8, Ndufs7, Ndufv2, Nek7, Nek9, Nisch, Nme2, Nnt, Nploc4, Nr0b2, Nudt3, Nudt4, Obscn, Osbpl9, Oxa1l, Pacc1, Pan3,
Pde4dip, Pdk1, Pdlim3, Penk, Pgam1, Phb2, Phldb1, Phpt1, Plec, Pmp22, Pnpla2, Poglut3, Pole4, Ppfibp1, Ppif, Ppp1cb, Ppp2ca, Ppp2cb, Ppp2r1b, Prdx1, Prdx2, Psma1, Psma5, Psmb7, Psmd3,
Ptp4a3, Ptpn11, Rab11b, Rack1, Raly, Ramp2, Rbis, Rbm39, Rcan2, Retsat, Rexo2, RGD1561181, Rhot1, Rmnd5a, Rnase4, Rpl10, Rpl10a, Rpl12, Rpl29, Rpl32, Rps10, Rps11, Rps15, Rps17, Rps20,
Rps3a, Rps6, Rrad, Rras2, Rtl8a, Scoc, Sdcbp, Sdhb, Sec31a, Selenof, Selenop, Septin2, Serf2, Shank3, Slain2, Slc12a7, Slc25a3, Slc4a1ap, Slc4a3, Slc6a8, Sln, Smad5, Smim7, Smpd1, Smtn,
Snrnp27, Snw1, Snx3, Son, Sorbs1, Sorbs2, Sparc, Sparcl1, Spink8, Sptbn1, Srsf5, Stard7, Tarbp2, Tbca, Tfam, Tgm2, Timm10, Tln1, Tmem126a, Tmem14c, Tmem256, Tmem38a, Tmem65, Tnni3, Tnni3k,
Tpm1, Tppp3, Tpt1, Trak2, Trim28, Tspan12, Tspan3, Ttc1, Tuba1b, Tubb4b, Txndc15, Ucp2, Uqcrc2, Urgcp, Vdac2, Vdac3, Vegfa, Vegfb, Vps29, Wdr13, Xirp1
